Organism: Homo sapiens
Source: Enrichr library LINCS L1000 Chem Pert
Set type: genes differentially expressed after treatment with a drug or compound
Resource: https://clue.io/

Up-regulated or higher (28):
- APOA1 (apolipoprotein A1)
- BICD2 (BICD cargo adaptor 2)
- BNIP3 (BCL2 interacting protein 3)
- BTD (biotinidase)
- CAD (carbamoyl-phosphate synthetase 2, aspartate transcarbamylase, and dihydroorotase)
- CAPG (capping actin protein, gelsolin like)
- CPOX (coproporphyrinogen oxidase)
- DSG2 (desmoglein 2)
- HMOX1 (heme oxygenase 1)
- IFNGR1 (interferon gamma receptor 1)
- IGHMBP2 (immunoglobulin mu DNA binding protein 2)
- IL12A (interleukin 12A)
- ITPR1 (inositol 1,4,5-trisphosphate receptor type 1)
- LIG3 (DNA ligase 3)
- MARS1 (methionyl-tRNA synthetase 1)
- NOX1 (NADPH oxidase 1)
- NPAS2 (neuronal PAS domain protein 2)
- NPHP4 (nephrocystin 4)
- PAN2 (poly(A) specific ribonuclease subunit PAN2)
- PIP4K2A (phosphatidylinositol-5-phosphate 4-kinase type 2 alpha)
- PRAF2 (PRA1 domain family member 2)
- PRKCI (protein kinase C iota)
- PSEN1 (presenilin 1)
- TAF4 (TATA-box binding protein associated factor 4)
- TAF6 (TATA-box binding protein associated factor 6)
- TBC1D1 (TBC1 domain family member 1)
- XK (X-linked Kx blood group antigen, Kell and VPS13A binding protein)
- ZNF148 (zinc finger protein 148)

Down-regulated or lower (12):
ELK4, CFAP410, ARAP2, CETN3, BCAT1, ADGRE5, CHD3, DSP, CALCOCO1, HADHB, ERAP1, CLSPN

Set: CPC007 VCAP 6H-BRD-A47714657-10.0
